LJP008 MCF7 24H-I-BET-1.11
Homo sapiens, Enrichr library LINCS L1000 Chem Pert

Set type: genes differentially expressed after treatment with a drug or compound
Resource: https://clue.io/

Up-regulated or higher (63):
ABAT, CALM1, SQSTM1, CEACAM7, ASMTL, AKR1B10, SRGN, CAV1, AGR2, AGTR1, SELENOP, CD24, JCHAIN, PNMA1, ZBTB35, STXBP1, TOMM34, PEG10, CIRBP, SERPINE2, CPB1, ARG2, H2BC5, NDRG1, ENAH,
IFI27, ITGAV, SPINK2, PDCD4, PYCARD, ALDOC, SNX2, VIM, CCDC92, H1-2, IGFBP5, DDIT4, BEX1, JAG1, NPY1R, NRP1, H2BC12, MBNL2, SLC26A3, H2AC6, COL3A1, ITGB1, SUB1, GALC, SPTSSA,
CYB5A, H2BC12L, FZD5, ACKR3, HMGA2, SOX9, SEPTIN10, LGALS1, PFDN4, AKR1C3, GATA3, PTP4A1, YME1L1

Down-regulated or lower (85):
- SERPING1 (serpin family G member 1)
- MAFF (MAF bZIP transcription factor F)
- SELL (selectin L)
- SERPINA1 (serpin family A member 1)
- SLC25A14 (solute carrier family 25 member 14)
- FOXG1 (forkhead box G1)
- SORBS3 (sorbin and SH3 domain containing 3)
- PRKCH (protein kinase C eta)
- ANXA11 (annexin A11)
- S100A9 (S100 calcium binding protein A9)
- CSRP2 (cysteine and glycine rich protein 2)
- FOXM1 (forkhead box M1)
- CHIC2 (cysteine rich hydrophobic domain 2)
- C1S (complement C1s)
- NMU (neuromedin U)
- POLE2 (DNA polymerase epsilon 2, accessory subunit)
- SNX10 (sorting nexin 10)
- CEMIP (cell migration inducing hyaluronidase 1)
- SLC1A3 (solute carrier family 1 member 3)
- ATP2A2 (ATPase sarcoplasmic/endoplasmic reticulum Ca2+ transporting 2)
- ALDH1A3 (aldehyde dehydrogenase 1 family member A3)
- CCL18 (C-C motif chemokine ligand 18)
- RCAN1 (regulator of calcineurin 1)
- SHCBP1 (SHC binding and spindle associated 1)
- SPDEF (SAM pointed domain containing ETS transcription factor)
- S100A2 (S100 calcium binding protein A2)
- SLC2A10 (solute carrier family 2 member 10)
- JADE2 (jade family PHD finger 2)
- CTSZ (cathepsin Z)
- CFLAR (CASP8 and FADD like apoptosis regulator)
- AGPAT5 (1-acylglycerol-3-phosphate O-acyltransferase 5)
- CCL19 (C-C motif chemokine ligand 19)
- ASPM (assembly factor for spindle microtubules)
- MSLN (mesothelin)
- GYPC (glycophorin C (Gerbich blood group))
- VCAN (versican)
- MAGEA12 (MAGE family member A12)
- IER3 (immediate early response 3)
- MAL (mal, T cell differentiation protein (MAL blood group))
- DEFB1 (defensin beta 1)
- SPON1 (spondin 1)
- SLC43A3 (solute carrier family 43 member 3)
- TOP2A (DNA topoisomerase II alpha)
- SERPINB2 (serpin family B member 2)
- PRSS23 (serine protease 23)
- HEY1 (hes related family bHLH transcription factor with YRPW motif 1)
- SCNN1A (sodium channel epithelial 1 subunit alpha)
- NEFL (neurofilament light chain)
- COL1A1 (collagen type I alpha 1 chain)
- TNFRSF11B (TNF receptor superfamily member 11b)
- SCEL (sciellin)
- TRIB2 (tribbles pseudokinase 2)
- TFR2 (transferrin receptor 2)
- SLC39A8 (solute carrier family 39 member 8)
- TACSTD2 (tumor associated calcium signal transducer 2)
- IFRD2 (interferon related developmental regulator 2)
- IRS2 (insulin receptor substrate 2)
- LEF1 (lymphoid enhancer binding factor 1)
- HSPA2 (heat shock protein family A (Hsp70) member 2)
- INHBA (inhibin subunit beta A)
- CD200 (CD200 molecule)
- CA2 (carbonic anhydrase 2)
- CXCL8 (C-X-C motif chemokine ligand 8)
- PCOLCE (procollagen C-endopeptidase enhancer)
- SFRP1 (secreted frizzled related protein 1)
- PIGB (phosphatidylinositol glycan anchor biosynthesis class B)
- EMX2 (empty spiracles homeobox 2)
- CSTA (cystatin A)
- HOXC10 (homeobox C10)
- CNPY3 (canopy FGF signaling regulator 3)
- ICAM3 (intercellular adhesion molecule 3)
- COPS7A (COP9 signalosome subunit 7A)
- TDO2 (tryptophan 2,3-dioxygenase)
- KIF14 (kinesin family member 14)
- NSDHL (NAD(P) dependent 3-beta-hydroxysteroid dehydrogenase NSDHL)
- NREP (neuronal regeneration related protein)
- CHRDL1 (chordin like 1)
- CAPN1 (calpain 1)
- MUC1 (mucin 1, cell surface associated)
- HOXB7 (homeobox B7)
- TRIM29 (tripartite motif containing 29)
- GALNT14 (polypeptide N-acetylgalactosaminyltransferase 14)
- PLBD1 (phospholipase B domain containing 1)
- IL1RN (interleukin 1 receptor antagonist)
- MYBPC1 (myosin binding protein C1)
